Organism: Mus musculus
Source: Enrichr library RNAseq Automatic GEO Signatures Mouse
Set type: genes differentially expressed between conditions of a GEO RNA-seq study

Up-regulated or higher (250):
Zfp217, Mapk8ip3, Crlf2, Zmynd8, Ddn, Dnajb14, Npr1, Stox2, Aunip, Aire, Ryr2, Loxl2, Zfp46, Eif4a2, Slc9a5, Pan2, Lamc1, Prrg3, Pde4c, Piezo1, Pcdhga2, Adamts9, Rgl2, Lpcat4, Lama5,
Nppa, Slc1a5, Flnb, Prkab2, Lrp4, St3gal1, Npbwr1, Cck, Gm10288, Tgfbr3, Xylt2, Sycp2, Irx3os, Per2, Cpt1c, Ikzf4, Gm44248, Gm8276, Otx2, Meiosin, Tbl2, Zbtb4, Sun1, Fgf15, Pan3,
Fhod1, G430049J08Rik, Tef, Muc2, Atxn2, Nid2, Jak3, Lmx1b, Mib2, Fgf11, Dcdc5, Tial1, Mef2d, Odad4, Cox6b2, Sdk2, Rnf17, Atp10d, Lrrc51, Tgds, Gm5987, Neto1, Ptch1, Rpl17-ps1, Igf2r,
Hebp1, Abhd18, Fn1, Greb1, Dlg4, Plag1, Clk1, Gm2897, Bend4, Plcxd1, Slc12a4, Prdm9, Ddx17, Atxn1, Apol7e, Zbtb21, Trmt1, Ca9, Vstm2b, Pvr, Mdc1, Tbc1d4, Arhgap39, Cnot6l, Acp6,
Tie1, Vegfa, Cul9, Pde4a, Nlrp5, Hsd17b8, Dmwd, Zcwpw1, Pnpla3, Kdr, Rhbdf1, Gm3411, Nrip1, Sat2, Gm2237, Gm17131, 6430550D23Rik, Cdh7, Tnnt2, Egr1, RP23-434H18.4, C77370, Reck, Neil2, Ctla2a,
Csf2rb2, Gm7407, Grin2c, Pagr1a, Dchs2, Gm3052, Tbx6, Eef2k, Slc44a2, Gtpbp6, Zfr2, Banp, Col16a1, Adamts1, Rdm1, GM43738, Wt1, Inca1, Idua, Npffr1, Bbx, Per3, Itpr1, Aebp1, Adarb2,
Map3k15, Gm2546, Foxr2, Arsa, Cdkn2a, Gm3468, Ppp1r12c, Prss41, Dsp, Slitrk4, Tnfrsf13c, Csf2rb, Tanc1, Ano1, Hs3st3b1, Trim5, Gtpbp2, Adamts3, Ushbp1, Ankzf1, Hjurp, Csf2ra, Ccnb1ip1, Ece1, Nid1,
Slc22a21, Kazn, Rad9b, Map3k1, Clcf1, Dvl1, Ybx2, Ndnf, Usp11, Hspg2, Rgs11, Ecm1, Myh7, Smyd5, Kirrel1, Fgfr3, Prpf40b, Stag3, Xylt1, Whrn, Atp8b2, Ptprb, Vwf, Pfkp, Tgm2,
Poli, RP23-9C19.1, Gm9443, Adamts2, Myrf, Cnpy1, Frem2, Clk2, Stat6, Unk, Ldlr, Polh, Ell2, Rora, Cntd1, Shank3, Slc15a2, Zfp112, Mri1, Gm7389, Flnc, T, Smarca5-ps, Zbtb16, Svep1,
Camkv, Dock6, Mroh1, Casq1, Mterf3, Itpr3, Scarf2, Mutyh, Ccdc163, Mccc1, Slc6a16, Tmem161a, Msh5, Ebf4, Igdcc4, Mmp17, Ccdc191, Arhgap45, Cdk6, Slc4a4, Dennd4b, Nlrp5-ps, Gli1, Cd84, Notum

Down-regulated or lower (250):
F13a1, Zfp993, Fcer1g, Tagln3, Ubash3a, Gm12099, Dph3, Ptprc, Elavl2, Hes6, Cd109, Qng1, Commd3, Crcp, Tspyl3, Pik3cg, Ugt1a7c, Vps36, Hpgds, Nnat, Pdpn, Fam89b, Fan1, Gcg, Lgals9,
Stard10, Hp, F2rl2, Arhgap15, Limd2, Cx3cr1, Gm15515, Mettl23, P2ry13, Tifab, C1qc, Rbbp9, Evi2b, Krt5, Myb, Muc13, Cfh, mt-Nd4l, Ptpn6, Dock2, Fermt3, Clp1, Bpgm, Dhrsx, Ccr1,
Cfap36, Lrrn1, Fam111a, Rpl17-ps8, Ap1m1, Serpina6, BC035044, Slc11a1, Il6ra, Arl2bp, Tsc22d3, Trp53inp1, Cnih2, Lcp2, Igfbpl1, Mcoln3, Rac2, Rnd2, Apobec1, Ms4a6b, Ptpn7, Wdr82, Cyth4, Vav1, C3ar1,
mt-Nd4, Hcls1, Arhgap36, Nfam1, Mylpf, Btk, Fmnl1, Rgs18, Ppp2r3a, Itpa, Nme3, Sash3, Cd53, Efna2, Tyrobp, Klhl11, Bmerb1, Stmn3, Arhgap30, Slc9a9, Pigv, Mindy1, Nmral1, Lyve1, Plcxd2,
Akt1s1, Pik3ap1, Ccl9, Cyb561, Trp63, Idh1, Mpeg1, Cd200r1, Nt5c2, Gpr34, Arl15, Zfp773, Card9, Rps13-ps1, Pld4, Gpr65, Spi1, Plaat3, Gprin1, Cmpk1, Psd4, Klhl23, Actr1a, Zcchc18, Syk,
Arf2, Gmnc, Themis2, Slc40a1, Lyz2, Krt14, Gm3298, Nphp1, Wdfy4, Krt15, Coro1a, Clec4a2, Adgre1, Msr1, Yeats4, Lig4, Cybb, Capza1-ps1, Zfp317, Arhgdib, P2ry12, Cd180, Akr1b8, Perp, Ufm1,
Dock8, Pithd1, Serpina1a, Fcgr3, Fzd6, Ly86, Evi2a, Gja8, Ttr, Gm10182, Fam110a, Zfp60, Tifa, St18, Pik3r3, Ncf1, Tlr7, Cpa2, Ctss, Slain1, Gm14410, Edil3, Itgb2, Gm12901, Laptm5,
Cnp, Gosr2, Bud31, P2ry6, Pak3, Sla, Mrc1, Tusc2, Polr3k, Tlr13, Neurog2, Nhlh1, C5ar1, C1qa, Prdx2, Aif1, Mpo, Cenpf, Mospd1, Zfp992, mt-Atp6, Znf41-ps, Alg14, Bhlhb9, AI607873,
Ppp1r14b, Bbip1, H3f3a, Arhgef6, Sanbr, Tlr1, Lmo2, Gm11977, C1qb, Cby1, 5730507C01Rik, Nckap1l, Fyb1, Abracl, Csf1r, Plek, Zfp213, Csf3r, Timm23, Cthrc1, Rpl27-ps3, H3f3c, GM20390, Fcrl2, Cytip,
Myo1f, Ndufaf8, Ctsc, Cd52, Prom1, Fcgr1, Zfp991, Jakmip2, mt-Cytb, Ighm, Gm10036, Pgap1, Ifi202b, Dtx4, Ccdc88b, Gm28635, Nt5c, Cox20, Ms4a6c, H3f3b, Wnk3, Ms4a6d, Il4ra, Enho, Cd86

Set: H3 Maintains Integrity Mammalian GSE69771 1
Study: GSE69771
